Gene set: Phenytoin (sodium)_RPMI-7951
Species: Homo sapiens
Database: Harmonizome dataset Tahoe Therapeutics Tahoe 100M Perturbation Atlas
Description: Phenytoin (sodium) perturbation in RPMI-7951 cell line (Tahoe Therapeutics)
Set type: drug perturbation
Association: gene-drug perturbation associations by differential expression of gene following drug perturbation
Measurement: gene expression by RNA-seq

Increased expression (100):
FN1, NDRG1, MYH9, LOC112694756, PLEC, SLC6A6, VEGFA, EEF2, KCNMA1, GBE1, GNPDA1, HSP90AB1, PPP1R15A, POTEF, CD109, COL6A1, CALR, MSN, ITGB1, SRRM2, FLNA, PKM, AP2M1, DDIT4, HNRNPA2B1,
CTSB, EIF4H, ENO1, SERPINE1, LMNA, GOLGA4, HUWE1, IGFN1, YWHAQ, FAM162A, PFKFB4, ERO1A, COL5A1, KIRREL1, FGFR1, INSIG2, PCBP2, TPM1, FAM13A, GRB10, TPM3, CEP250, ZEB2, HNRNPA1, PPFIA4,
RPL3, SUPT5H, SEC61A1, NAMPT, HOOK2, SPTBN1, COL7A1, ENO2, TNIP1, C1D, GARS1, RYBP, ITGA5, SLC2A3, ANKRD11, SPOCK1, SLC7A5, ACTN1, KLF7, SLC2A1, MCL1, YEATS2, MIDEAS, CXCL8, OGT,
HERPUD1, ARRDC3, EGLN1, HDLBP, EEF1A1, HSPA5, BNIP3L, HILPDA, BHLHE40, ADM, MYOF, MTSS1, NCKAP1, PPME1, MMP2, TGM2, WDR45B, ZMIZ1, DYNC1H1, NUP58, EIF4G1, SEC23A, MATR3, SURF4, FLNB

Decreased expression (100):
GAPDH, VIM, FRMD4A, CD44, MT2A, NRP1, STC1, IFI16, STAT1, COL1A1, PDE4D, TFPI2, TIMP3, WWTR1, HLA-B, GLIS3, ZBTB20, TMSB10, NF1, TCF12, IFI6, VCL, SVIL, COL1A2, ZEB1,
IER3, SCLT1, HIF1A, PALM2AKAP2, TPT1, SEC31A, HMGA2, DNAAF9, ASPH, EXT1, EIF2AK2, PARP14, ATRX, ATP2B1, SETD5, USP34, IQCJ-SCHIP1, PMP22, DLG1, MARCKS, RAB10, NAV1, NPAS2, PTMA, RFX8,
MAP4, PHF14, XRN1, ARL6IP1, PITPNC1, PSD3, MBD5, ASPM, IMMP2L, FHIT, IFIH1, HPCAL1, YWHAB, PCBP3, TAX1BP1, PHLDA1, H1-0, IL1B, RAB7A, RPS6KA3, SLC25A36, AP3B1, OSMR, XAF1, VMP1,
MAML2, AHNAK, MAGI2, ZSWIM6, ANKRD17, RICTOR, BPTF, SP100, DIAPH3, LGALS1, SBF2, ANKRD12, ARPC2, SPARC, PGK1, ZFAND6, GCC2, CBFA2T2, TMEM158, BRIP1, EIF4G3, ZMYND8, S100A10, ITGA1, FTL
